ursodeoxycholic acid-6484
Homo sapiens, Harmonizome dataset CMAP Signatures of Differentially Expressed Genes for Small Molecules

Set type: small molecule perturbation
Association: gene-small molecule associations by differential expression of gene following small molecule perturbation
Measurement: gene expression by microarray

Increased expression (98):
SYNJ1 EDA PIGO FLJ11710 MPL RALGPS2 UTS2 PHLDA1 VDR DCTN2 RUSC2 HP1BP3 MTRF1L ENPEP POLL BET1L ZNF551 TNFRSF8 DNAJA4 SLC25A37 PPP1R14D AK2 HOXA10 ARHGDIG FBLN1
SERPINB13 HFE MX2 CAMK2G PER1 SPRY4 HLF OSBPL10 PPP4R3A HTR1F RELB LPA FAAP24 NSD2 POLDIP3 TRIM2 POU4F2 SLC30A3 RPL18 SNAP25 EFS SCN11A COL4A3 PPP5C ZNF222
ZNF75D TNFSF10 CDADC1 SAFB PAWR PI4K2A PRKCB RBM12B CD79B LRRC37A3 JRK SIX1 ACSBG1 SBNO1 PYY TIMP3 PLEK WNT6 CCDC181 G3BP1 LYVE1 DCAF4 LLGL1 PLPBP MDM2
HCAR3 NHLH1 KANK1 MST1 ALDH6A1 TPMT OCA2 DPYS PCDHB17P DKKL1 KCTD17 HYAL4 KRIT1 GUCA2A IGFBP5 MYLK APOM MATK ZNF280A PPIL2 CYP2A6 NDUFA5 TEF

Decreased expression (97):
CCNO LAMA3 ZNF816 BBC3 NEAT1 C8ORF60 GABPA MBIP ZNF623 CHST8 CHAC1 CCDC186 PDGFD LRP3 LRIG2 MRNIP HAMP NRGN RAB36 TTLL1 PDE6B KCNS1 ZFAND3 SLC12A8 BIRC7
ATP8B2 CNKSR1 KCNN4 FUZ UNC119 ANXA1 XYLT2 SHARPIN ZNF787 HOXA4 DEAF1 ENTPD7 RNF122 EMID1 SALL2 IGFBP6 KAT2A SNORA21 PCK1 SETD1A PIGQ GPR87 GPRIN2 TRDMT1 ASCC2
MBNL3 FCHO1 METTL25B DNAJC28 ALOX12P2 KDM5C VIM SMPD2 SKA1 EAF2 ANP32A-IT1 CFAP44 MAP3K8 GARRE1 IL15RA DDX54 RNF19A CDH10 BAHD1 EXD3 VAV1 APLP1 PAQR6 MAST3 SAYSD1
NKX3-2 DAPP1 NKAIN1 C5 MANBA RIGI ACTL8 H4C1 TWF2 YIPF5 PLD2 SLC25A21 RHBG ADGRE5 ASH1L DNAL4 CENPO FANCE SYNC PTDSS2 CACNA2D2 COQ6
